CPC020 PC3 6H-BRD-K79390395-10.0
Homo sapiens, Enrichr library LINCS L1000 Chem Pert

Set type: genes differentially expressed after treatment with a drug or compound
Resource: https://clue.io/

Up-regulated or higher (43):
- C5 (complement C5)
- GAR1 (GAR1 ribonucleoprotein)
- CRBN (cereblon)
- ADH5 (alcohol dehydrogenase 5 (class III), chi polypeptide)
- PHGDH (phosphoglycerate dehydrogenase)
- CD81 (CD81 molecule)
- EP300 (EP300 lysine acetyltransferase)
- HEMK1 (HemK methyltransferase 1, mitochondrial release factors N(5)-glutamine)
- HOMER2 (homer scaffold protein 2)
- EIF2B3 (eukaryotic translation initiation factor 2B subunit gamma)
- AMZ2 (archaelysin family metallopeptidase 2)
- ERLIN1 (ER lipid raft associated 1)
- B3GALT1 (beta-1,3-galactosyltransferase 1)
- CRB1 (crumbs cell polarity complex component 1)
- CLN3 (CLN3 lysosomal/endosomal transmembrane protein, battenin)
- ATP9B (ATPase phospholipid transporting 9B)
- POLD4 (DNA polymerase delta 4, accessory subunit)
- ALDOB (aldolase, fructose-bisphosphate B)
- PHKB (phosphorylase kinase regulatory subunit beta)
- HSPH1 (heat shock protein family H (Hsp110) member 1)
- SMC1A (structural maintenance of chromosomes 1A)
- CREB1 (cAMP responsive element binding protein 1)
- AMT (aminomethyltransferase)
- CLCNKB (chloride voltage-gated channel Kb)
- APOE (apolipoprotein E)
- MELK (maternal embryonic leucine zipper kinase)
- CRY2 (cryptochrome circadian regulator 2)
- ANKRD12 (ankyrin repeat domain 12)
- EMC7 (ER membrane protein complex subunit 7)
- PTK2B (protein tyrosine kinase 2 beta)
- AQP1 (aquaporin 1 (Colton blood group))
- CDHR1 (cadherin related family member 1)
- CRTC3 (CREB regulated transcription coactivator 3)
- BNC2 (basonuclin zinc finger protein 2)
- CASKIN2 (CASK interacting protein 2)
- PTBP2 (polypyrimidine tract binding protein 2)
- EDA (ectodysplasin A)
- CCL25 (C-C motif chemokine ligand 25)
- DDX18 (DEAD-box helicase 18)
- DTL (denticleless E3 ubiquitin protein ligase adapter)
- AASS (aminoadipate-semialdehyde synthase)
- C6orf62 (chromosome 6 open reading frame 62)
- ERGIC3 (ERGIC and golgi 3)

Down-regulated or lower (39):
AFF1, AHCYL2, AKAP13, ALDH7A1, ARSD, ATF1, ATP1B1, ATXN2, BBS10, CD300A, CHRNA3, DLEC1, FOXG1, HCN2, HNRNPH3, HNRNPL, ID4, IDH3A, IL22RA1, ITPR1, KCND3, KCNJ16, KIAA0509, LPCAT4, MVB12B,
NDUFS6, NOLC1, NPRL3, NRSN2, P2RY14, P2RY2, PPFIBP2, PPIA, PSG1, PTPRJ, RBCK1, SOS2, SPAG7, YRDC
